Cbl 70Z Y371S Stable GSE121176 2
Mus musculus, Enrichr library RNAseq Automatic GEO Signatures Mouse

Study: GSE121176
Set type: genes differentially expressed between conditions of a GEO RNA-seq study

Up-regulated or higher (250):
Frmd4a, Map3k2, Klhl24, Cdon, Ncam1, Capn6, Bdkrb2, Ccn4, Cyth3, Gxylt2, Myo9a, Gm43540, Eps8, Myo1b, Vegfa, Trpm7, Nid2, Myo7a, Frmd5, Zfp871, Usp31, Zfp281, Ccbe1, Ghr, Rasl11b,
Pdzrn3, Lrrc58, Lipg, Vps13a, Pdgfra, Pak3, Tnn, Ppm1l, Slit2, Foxp1, Gask1b, Slc40a1, Hdac4, Rnf19b, Klhl28, Runx1, Krt80, Col4a1, Tet2, Lrig1, Hif1a, Secisbp2l, Kifc3, Zbtb37, Col3a1,
Slc16a13, Wdr31, Mycn, Bmpr2, Itgb5, Has2, Daam2, Zbtb38, Col12a1, Lama4, Tcf4, Retreg1, Snx30, Hgf, Sema7a, Alg10, Usp32, Hsd17b7, Zfp445, Fgfr1, Csf2rb, Pls3, Asxl2, Nr4a1, Tgfbr1,
Lum, Atl3, Zeb1, Tnc, Rb1cc1, Pde10a, Col5a2, Atm, Fnip1, Hlf, Net1, Usp9x, Akap9, Thbs2, Fam43a, Mtss2, N4bp2, Ccl8, Thbs1, Rin2, Sec23a, Uprt, Rgs16, Stra6, Klhl30,
Trp53inp2, Dcn, Jmy, Mtus1, Ctif, Cpeb4, Clic4, Chm, Adnp, Noct, Taok1, Ago2, Fem1b, Mmd, Ankrd12, Ranbp2, Tanc1, Zfp516, Lamb1, Amot, Pfkfb3, Sema5a, Arhgap5, Atp7a, Acsl4,
Lmbrd2, Stc1, Dmxl1, Ptar1, Tmed8, Amd-ps3, Rictor, Vwa8, Afdn, Slc30a4, Tnrc6a, Fzd1, Wwtr1, Itgbl1, Dio2, Antxr1, Wdr26, Zfp52, Ccl11, Tmem87b, Eepd1, Trak2, Adamts12, Nedd9, Rassf8,
Mdfic, Hectd1, Cmtm4, Spag9, Zc3h12c, Dgkh, Fblim1, Gm2223, Mark1, Spats2l, Skil, Nr4a2, Mmp2, Slc38a1, Zyg11b, Gpcpd1, Prelp, Pde3a, Rock1, Dkk3, Tnks2, Zfp318, Esyt2, Zfp618, Lyst,
Atad2b, Gm15280, Gm42927, Cacna2d1, Nf1, Aff4, Tmem72, Gm42785, Prkdc, Washc4, Hipk2, GM10040, Klhl11, Sorcs2, Bltp1, Acap2, Cp, Atp8b4, Gpsm1, Lrrk2, Ttc39b, Igf2, Tnfrsf11b, Nuak1, Ube3a,
Galnt17, Ptgfrn, Bnc1, Col4a2, Dact1, Lnpep, Hook3, Inhba, Dnmt3a, Pdlim5, Ric1, Etnk1, GM9864, Zfp518b, Chst11, Gm45038, Chd3, Rflnb, Cped1, Nr2c2, Hp, Irf2bpl, Nktr, Atrnl1, Mtcl1,
Trib2, Gpr176, Nbeal1, Insr, Tnks, Vps13c, Foxn3, Map1b, Ppfibp1, Pde4d, Trip11, Osbp2, Klf7, Myo1d, Gm45234, Hivep2, Kmt2c, Prkd3, Msln, Otud4, Cgnl1, Setx, Ubn2, Rreb1, Gpc1

Down-regulated or lower (250):
Ly6a, Snrpe, Ptgr1, Cops9, Pbdc1, Anxa3, Cda, Zfp385a, Mcfd2, mt-Co3, Serpinb6a, Cited2, Nqo1, Klhdc8a, Ccn5, Dcxr, Dctpp1, Vegfd, Rpl28-ps1, Rcl1, Rpa1, Hip1r, Ldhb, Hoatz, Apol9a,
Prdx1, Rps6, Sod1, S100a10, Rpl35rt, Bcl2l1, Ephx1, Sf3a3, Ccn2, Tpm2, Id1, Efemp2, Esd, Plpp3, Gm10709, Rps12-ps3, Ccnd1, Uqcc2, Lgr4, Rps17, Ugt1a6a, Dstn, Fabp5, U90926, Mustn1,
Btf3, Mterf4, Tinagl1, Cryab, Scara5, Galnt18, Efemp1, Fth1, Mrpl18, Slc19a2, S100a11, Rpl21, Dlk1, Fam162a, Slco2a1, Gm7658, Mrps18c, Ctnnal1, Gsta4, Atoh8, Cd34, Selenoh, Siglecg, Ecm1, Gm7536,
Timp3, Elof1, Akr1b1, Rps27l, Gm12254, Prl2c3, mt-Nd6, Adamtsl4, Ei24, Rpl17, Plpp1, Sh3bgrl3, Phlda3, Uba52, Glrx3, Cavin3, Dusp1, Crocc2, Gm10288, Prkar2b, Gprc5a, Taldo1, Gm6644, Rps13, Trim47,
Pdk4, Pdlim1, Mcm6, Ruvbl2, Psrc1, Atp5f1c, Anxa2, Dlx2, Tubb3, Eif5a, Cyb5a, Pa2g4, Rpl36al, Rpl36a, Tuba1b, Aen, Phlda1, Emp3, Fhl2, Tubb4b, Cdc34, Tarbp2, Ptx3, Ppa1, Srpx2, Cdc42ep1,
Rgs2, Serpinc1, Erhrt-ps, Rps18, Aldh2, Fbl, Prl2c2, Gm6158, Rps11, Gm12191, GM9747, Gstm1, Loxl4, Tmem109, Osr1, Gstp1, Ppia, Rpp30, Dap, Steap1, Fst, Pcdhga8, Cbr3, Rps7-ps3, Gm6166,
Pgam1, Dhrs3, Uqcrh, Vasn, Ankrd1, Klf4, Spon2, Erdr1x, Rps28, Aqp1, Prnp, Rpl28, Cdc42ep2, Rpl30, Cacng7, Agt, Ftl1, Id4, Glt8d2, Crlf1, Sdc4, Ogn, Adm, Pidd1, Lgals1,
Cxxc5, Anxa8, Nrn1, Rps15a, Rps24, Npm3, Aldh1a1, Polr2f, Sod3, Rpl13, Prrx2, Ercc1, Gm29216, Tle6, Rpl15-ps3, Lmna, Twist2, Pctp, Cdsn, Ranbp1, Tubb2a, Ly6c1, Vamp5, Adam23, Mrps6,
Ptges, Tm2d2, Rasl11a, RP24-560O24.2, Mgst3, Gm14269, Cdkn1a, Ldha, Sbsn, Cyp26b1, Tk1, Rpl31, Cd248, Ehd1, Lxn, Gpx1, Cavin1, Cd24a, Peli2, Eci2, S100a6, Gm15272, Ca5b, Slc6a12, Ap1s1,
Gpr149, Rpl5, Fscn1, Mcub, Pgd, Naaa, Id2, Rpl37, Ak1, Cav1, Rasa4, Pir, Inka2, Rpl23, Tmsb4x, Rpl32, Glipr1, Rpl22, Naa38, S100a4, Ces2g, Hspe1, Rab32, Id3
